Gene set: Lh3 Vessels Hypertension-Induced Intracerebral GSE113151 2
Species: Mus musculus
Database: Enrichr library RNAseq Automatic GEO Signatures Mouse
Study: GSE113151
Set type: genes differentially expressed between conditions of a GEO RNA-seq study

Up-regulated or higher (250):
Zfp810, Slc25a37, Ncapg2, Bpgm, Zcchc3, Trim10, Socs3, Flot2, Phf19, Slc25a39, Cdh13, Rasgrp1, Nos1, Prickle1, Axin2, Capn5, Lpar6, Siglec1, Lrrn3, Ip6k3, Slc27a2, Fstl4, Fech, Lrrc20, Zfp867,
Samd10, Slc17a5, Zfp386, Gstt3, Epb41, Hba-a2, Cimip3, Ptgfrn, Nrde2, Cdkn2c, Oprl1, Nyap2, Ighv1-9, St14, Tstd3, Cat, Marchf2, Apcdd1, Pla2g4e, Mettl27, Ubox5, Entpd1, Scn4b, 4930590J08Rik, Natd1,
Tspo2, H1f0, Bean1, Ube2c, Traip, Slc25a16, Paox, Acr, Ociad2, Rab3d, Creb3l4, Hbq1b, Fcna, Hhipl1, Slc4a1, Fam163b, Camk1d, A930033H14Rik, Ankrd16, Acmsd, Gcnt1, Tfrc, Cfap97, Zbed3, Slc25a10,
Cdk2ap1rt, Ptpn3, Cry2, Wfikkn2, Aox1, Tfap4, Abca3, Dcx, Lpar4, Tafa1, Tgm2, Mpped1, Epb42, Slc18a2, Fbxl9, Ifitm10, Fosl1, Amd1, Skida1, Zfp784, Gm10447, Ier3, Armcx5, Rassf7, Per3,
Pthlh, Best1, Abr, Wnt5a, Tef, Cfh, Plekho2, Hbb-bt, Gypa, Vmac, Pabpc1, Ptgs2, Homez, Isca1, Slc6a2, Fam117a, Mzf1, Zfp36l2, Ch25h, Nr1d1, Rab27a, Cngb1, Tlr12, Sox12, Specc1,
Ccndbp1, Grin2b, Mylip, Sdk2, Eid2b, Kcnb1, Knstrn, Dbp, Slc41a2, Phka2, Edn1, Kalrn, Manea, H2-M6-ps, Isg20, Camk2a, Snca, Oacyl, Glp2r, Ace, Pskh1, Nhsl3, Slc6a4, Zfp39, Gm4294,
Or8b53, Cbx2, Rnasel, Atosa, Zfp322a, Eef2k, Zbtb7b, F930017D23Rik, Mkrn1, 5730455P16Rik, Ttc38, Lrg1, Fadd, Hecw1, Gm7357, Abhd18, Serpini1, Pcdh7, Nsun3, Tubb1, Arhgef3, Zic3, Gm8108, Esco2, Sspn,
Eif2d, 5330438D12Rik, Phf24, Nudt16, Alas2, Vti1a, Pcyox1, Nemp2, Pdgfc, Cirbp, Rpl14-ps1, Nusap1, Prune1, H6pd, Nynrin, Lcn2, Slc66a3, Zfp217, Clec14a, Ube2o, Hbb-bs, Zfp799, Eln, Cdc25b, Sema3f,
Capn1, Adgrg6, Zfp763, Itih4, Myof, Hif1a, Pcdhb19, Ccdc9b, Ackr1, Mocs1, Zfp941, Agtrap, Shisa7, Scube2, Ube2l6, Dnajc16, Tpbg, Ildr2, AI661453, Clec7a, Stx17, Snapin, Tnik, Apol11b, Amer1,
Nanos1, Pim1, Gria3, P2ry1, Vwf, Zfp945, Chrm1, Neto1, Rfc5, Spta1, Pdgfb, Hba-a1, Slc35d2, Card6, Hlf, Exoc6b, Vsig10l, Cyp1b1, Pdk1, Rasd2, Tent5c, Kcnh3, Abcb1b, Gpx3, Elapor1

Down-regulated or lower (250):
Homer1, Prss53, Chdh, Gm14434, Rasgrp4, Lrp2, Banp, Dusp8, Wdr5, Cct3, Rinl, Dpysl2, Ankrd66, Ears2, Pprc1, Dimt1, Rasd1, Akap12, Zyx, Drc10, Hspd1, Bop1, Klf11, Siral2, Ptges3,
Ivns1abp, Lrrc71, Cd177, Eomes, Noc2l, Hspa5, Unc119b, Ngp, Plxnd1, Mlec, Pmp22, Josd1, Dusp16, Gm21992, Adk, Alpl, Ccnl1, Dnajb2, Tcof1, Bag3, Nes, Gmip, Myoc, Schip1, Cfap43,
Dnaja1, Tnfrsf10b, Gkn3, Stip1, Kti12, S100a9, Mpz, RP24-560O24.2, Tox3, Litaf, Tmem100, Prkd2, Atf3, Btg3, Mafk, Ppp1cc, Plk3, Trim65, Slc25a25, Fxr1, Msantd2, Fam216b, Rabgef1, Drc11, Zmym1,
Mrps6, Sfrp2, Ret, Hsph1, Fabp7, S100b, Kcnk5, Vsig2, Cct4, Nuak2, BB114814, Slc66a2, Retnlg, Gm8738, Bicd2, Dynlt4, Hsp90ab1, Sctr, Mat2a, Slco2b1, Cdkn1a, Dnah10, Csnk1e, 1700102P08Rik, Trim16,
Lmcd1, Slc6a20b, Aacs, Serpinh1, P2ry2, Ahsa2, Cebpz, Usp10, Tra2a, Comp, Acrbp, Tcim, Hspa1b, Epha2, Arfrp1, Rbm14, Hspb1, Alas1, Lsm2, Sft2d1, Crocc2, Gca, Tsc22d1, Pou2f3, Camp,
Nod2, Zfp276, Tcf15, Gldc, Srsf7, Apold1, Uba5, Ppef2, Klf16, Arhgap45, Naa16, S100a8, Jmjd6, Snrnp48, Dedd2, Azin1, Stk40, Tbc1d10a, Lrrc32, Hspa8, Hspa1a, Zfp420, Arid5a, Slc15a4, Rela,
Zfp948, Actg1, Klf2, Pde4d, Ttc16, Dbx2, Pole4, Ly6c2, Cd44, Cldn19, Fkbp4, Csrnp1, Elovl7, Cacybp, Dnaja4, Chordc1, Bcl6b, St13, Klf4, Tsnaxip1, St6galnac3, Hps4, Nsun2, U2af2, Gm10273,
Dll4, Bbc3, Ltf, Adam4, Vmn1r-ps128, Swap70, Creld2, Slc5a3, Yjefn3, S1pr1, Hsp90aa1, Tubb2a, Sh3tc2, P4ha1, Dnajb1, Trpc3, Rhob, Pierce1, Pvr, Cnnm4, Apba3, Lrrc23, Jund, Tnfrsf12a, Kcp,
Chchd4, Dnase1l2, Tbx6, Cdhr4, Zbtb21, Ccdc184, Emp2, Pla2g4c, Ccdc117, Kcne4, Slc36a2, Ints8, Ereg, Tnfrsf25, Ahsa1, Cyp51, Ppid, Snx18, Klf6, Spata25, Ctla2b, Plau, Ppp1r3c, Ncmap, Asb4,
Gimap6, Efnb1, Klf10, Dvl1, Sat1, Irx3, Nr4a3, Hhip, Spon2, Slc47a1, Irf2bp2, Ndel1, Crem, Zmynd10, Gch1, Trmt1l, Fhl3, Rad54b, Nop58, Plaur, Atg16l2, Tra2b, Actb, Prr29, Wdr3
